# TMEM184A

Organism: Homo sapiens
Source: CM4AI KOLF21J CRISPRi Gene Perturbation Atlas, Harmonizome

Up-regulated genes (309):
TIGAR, EMCN, MC5R, EPO, EPGN, TEX52, RPL38, TRIM63, UMPS, FUS, TLCD2, PROB1, CLEC1A, STXBP5, AKNAD1, C2orf72, RAB5A, NARS1, PSORS1C2, RGS22, BTBD16, NXPE1, CERCAM, RRP15, BTC,
SAMD11, PARP16, VWA8, KMT2C, ATP5MGL, LRRC38, MYOF, HGF, C2orf80, INTS13, VPS37D, SPEGNB, SPAM1, CNIH3, RP1, ATXN2L, TRIM77, ENY2, BCO2, TBC1D28, UPP2, HACL1, TOX3, SLC6A13, MAMLD1,
NUTM2E, ITGAM, GPD2, ARHGAP15, KIF11, ZMYND12, KDM5A, SMIM22, CCDC183, MEOX1, ZNF260, TMPRSS6, PTGES2, PLK5, GPER1, CD226, KLRB1, FGF16, POU3F2, ZC3H10, PRG4, ASCL3, NT5C1A, PTPN20, CPLX1,
FBXO6, AVPR1B, PRAM1, LRRC36, ENPP3, GREM1, OTOS, OR2D2, FCRLB, CCDC87, CLNS1A, TIE1, PODNL1, BRINP3, DDX43, HEY1, CCDC42, PDK4, BMP3, KCNT1, MROH5, DEF8, MAP3K6, VWF, CGB2,
SLC9A2, ZNF808, LSM3, HES4, PGLYRP1, UGT1A8, SLC15A5, SERPINA10, APOBEC3G, RAMP1, SLC23A1, FAM240C, TRPV3, VRK3, APOBEC2, LUZP2, CLEC2D, TMEM63B, SHTN1, HRC, OTOF, PTPRQ, KCNA7, HCK, CD200R1,
RNF217, AKAIN1, PDXK, SMIM36, PHTF1, GALNT9, SMPDL3A, ITPKA, NCBP2AS2, KIAA1755, VPS13B, UTS2B, FGFBP1, RLBP1, C16orf78, CFAP44, HBA1, SERTM2, ANKFN1, FMO2, LYL1, OR14A2, BTNL3, HES3, RIMBP2,
GPR52, FAM181B, ZNF491, B3GALT4, NTRK1, CXCL11, IL40, ACSS2, NPM2, DCN, VSTM2A, MAPKAP1, ANKAR, SDR16C5, GPX5, ANKRD30B, GABRA1, KY, FAM13B, CHIT1, SRPK3, WNT3A, OVOL1, SOX14, DDX4,
SLC20A2, MUC20, VAX2, JADE3, ADH1C, MYH7B, DERPC, CAMK2A, KLHL31, STX1A, MAB21L1, CCNB3, C1QTNF8, LRRC46, RRH, IFITM10, ARMC12, CNTFR, RASAL3, GGTA1, SELENOP, CDH26, CH25H, PSORS1C1, RAD51AP2,
TBX3, LRRTM3, SDF2L1, ADAM20, LRRCC1, CDH10, SLC37A3, F5, EVPL, PAX3, UPB1, ACTL10, SYCP3, EEF1D, CEACAM20, PF4V1, DRD4, TMEM132E, ABCA9, NUDT17, HSF5, PARP4, RIOK3, TAF7L, ANKS4B,
MMP12, FAM153A, PTP4A2, APOBEC3H, PRDM1, RANBP3L, HIGD2B, TMEM276-ZFTRAF1, GABPB1, TEKT5, CFAP299, SLC7A14, SNAI2, AGAP2, DRC2, ERI2, TTC22, GREM2, TRPM5, MIPEP, TGM4, MSRB2, SOX30, GDNF, VSIR,
NME8, NKPD1, TEKT1, TAMALIN, CD80, C1QL2, HPCAL4, PIERCE1, AMIGO1, MYMX, KCNJ8, MINAR1, ZC3H7A, ZNF750, DAB1, CPZ, SF3A1, TMEM40, TOMM20L, PDE4A, FBXL18, H3-7, FAM163A, SHCBP1L, CHST5,
DHX58, KIF26A, LYZL6, CCL5, NAT16, SKA3, FAM237B, ABCA10, SLBP, RSPH10B2, PLEKHM1, COX6A1, OCA2, AIFM3, MEIOB, ETV2, CDRT15, CARD9, AOC1, DLK2, P2RX2, IL11RA, LYST, SYT5, ADM2,
RTL9, STING1, MORN5, RHOXF2, CLCC1, PRSS51, DNAJC9, FNDC5, SPDYE6
